Gene list: SARS-dORF6_60Hour_23935999_GSE47962
Species: Homo sapiens
Database: Harmonizome dataset GEO Signatures of Differentially Expressed Genes for Viral Infections
Study: GSE47962
Link: http://www.ncbi.nlm.nih.gov/geo/query/acc.cgi?acc=GSE47962
Set type: virus perturbation
Association: gene-virus associations by differential expression of gene following viral infection
Measurement: gene expression by microarray

Increased expression (300):
ZNF507 TOMM40L IP6K2 INTS3 E2F4 MPHOSPH8 RRP7BP PTPN18 BRICD5 SYNGR2 GSK3A BCS1L C17orf100 ADRB2 ELOA SLC16A11 STARD4 RAB26 NAPSB ZNF791 MAN2A2 RPS2P32 ZNF266 NAT9 OVCA2
EIF2B5 ACSL3 CCPG1 ZMYND8 DDX11 ZNF552 HELZ KSR1 PTP4A2 ZNF792 MXD3 LYSMD1 FBXO9 PHKA2 MRPL46 RAB43 SNAP47 ZMYND19 GABRA3 DHRS7 ZNF277 HSFX1 PITPNC1 GGN CARMIL1
NEUROD2 SAMD8 PARP6 AUH SERINC5 CASKIN2 CASP2 RAB5IF TRIM41 SHISA5 MAGT1 TM9SF3 GORASP2 NMT1 PDHA1 TRMT2A XKR8 MTRF1L GALNT12 RPS25 NPDC1 GPATCH8 MAPK1IP1L MANSC1 ALDH2
UNC13B ACAP3 TEAD3 CACNB1 LMO7 MFF PCDHGA2 PTGR3 TRIM11 MRPS2 ZNF263 BTN3A1 RPUSD4 DYNLL2 DNAJC4 UBE2G2 ULK3 DKK1 DENND6A SON PPP3R1 LRP6 ATG4B TOMM20 RABGGTB
RNF114 RGMB ATXN3 CEBPB NACA2 GDE1 NIPA2 CACNB4 TIMM29 EAF2 NOL3 PDCD1 TASOR INSR HS3ST1 ACSS2 ZNF226 BTN3A2 PAFAH1B1 FHIT SEPTIN10 STX16 PDXDC1 RNASET2 GGCX
TAF1L IPO7 CHAF1A CPT1A SRPK3 MAP2K1 CD55 LINC01554 TFE3 NUP85 LAT CASQ1 AACS TRMT1 SGSM2 ITPKA RPSA GPT2 CYBC1 TSEN54 LOC220729 POLDIP2 POLR2D PMM2 JMJD7-PLA2G4B
SP1 HSD17B7 SCD S100A6 TSR1 SETD7 LOC100128288 SLMAP ARHGEF10L TAP2 SLC29A2 NMRAL2P KYNU OSBPL2 RNF151 POM121L1P FUT5 PLLP HEXIM2 NCAPD3 HBBP1 DDRGK1 IREB2 MALAT1 HIP1R
INHBE FBXO42 NUDT8 SNRNP70 SARS1 LOC100507217 KIFC3 GSE1 SRA1 PALB2 GK5 PAQR6 ICAM3 KIF16B C1orf35 NKX2-1 NAXE SNRNP48 JMY TMEM87B EBLN2 AKR1A1 MST1 ZNF747 PSMD3
SLC27A1 MYO1F RCCD1 KCTD14 PPP2R5A PCBD2 TRIM29 PAN2 RRAS2 G0S2 FEM1B SLC26A11 HOOK2 ZNF655 C9orf40 PGAP4 TBC1D8B HAUS4 HCN3 JARID2 ZNF276 SREBF2 SRSF4 CHST12 TMEM143
PIGL DGCR8 ACCS ABCB6 VPS16 TPT1-AS1 ZNF585A GMPS RBM3 CDC50B UTP14C CHMP4C ZG16B HDAC1 MAFK BTN3A3 NADSYN1 RSL1D1 ZNF512B NDUFS2 NOC4L SURF4 ADI1 SP3 VPS9D1
RAPH1 SLC16A7 RAB3D PPIL2 MARCHF9 PVRIG NDUFA10 CLK3 CCZ1 CTH SLC31A1 RAB40AL NAIF1 CAPN10 SRPRA BAIAP2L2 ACO1 MCU SMOX EPN3 SLC5A6 LOC399491 ACP3 TTC17 METTL1
GOLGA8F ATF6B SDHAP1 MTA1 GID8 REEP3 SHC4 SSR1 HSD17B7P2 MRPL16 PPARD CEBPG SLC25A44 RBM5 ZNF419 B3GNT3 RAD9A AHCYL2 NLGN2 CHMP1B MESD GUCA1B TAF1D SHMT2 PRPSAP1

Decreased expression (300):
SF3A3 FERRY3 AAMDC RAN IPO5 UQCRQ ESD CUTA AMZ2 PTRHD1 LINC01588 SLC30A9 CHURC1 PITHD1 POLR3H FUT8-AS1 TRNAU1AP POLR2G AKTIP MEAF6 ZKSCAN5 GNB4 OBSL1 SMARCAL1 GEMIN2
AIMP2 KLHL12 HTATIP2 DDX1 FKRP POLR3GL TMEM128 TSLIG2 RUFY1 HTATSF1 CCDC82 C1orf53 DYRK3 ST6GALNAC6 MRFAP1 ATP8B3 ZNF69 PRMT7 CCT8 SRD5A3 NUBPL SINHCAF PREPL MIX23 LOC645166
DDX47 RRAGA AMZ2P1 EFCAB11 CLTRN UBE2N EID2B FDX2 ZNF432 POLR1C WARS2 RBM43 ACTR10 ANP32E CEP85L GMFB CCDC77 PSMD4 NUP205 INTS4 TADA2A TIMM8A ATG12 TRAPPC2L DUSP14
MRPL27 PIGY CLCC1 LOC257396 XRCC6 TMEM60 ZNF271P ERMAP TDRD3 AKR7A2 PTTG1IP SUGT1 MDP1 ARFGAP3 BUD31 CPLANE1 DNM1L SERF2 CARS2 CGRRF1 ZNF461 LGSN NAA40 DYNLL1 VPS41
MRPS23 CCT4 BANK1 PDE4DIP LYPD1 LAGE3 PDCL3 HHAT RASD2 LOC100287015 COMMD6 IFT81 TEX264 MRE11 HADH SAP18 RNGTT UPF3A TLCD5 EIF1AD LAPTM4A FAM120B LOC730098 EIF5A2 PPP1CB
RAB11FIP2 RAP1A TPM3 OTUD6B C19orf73 UBFD1 RNF2 WDR53 PSMD10 TCP1 LOC100506302 CTNNBL1 PSEN2 UFSP2 PWP1 CCDC127 ZKSCAN2 NIPSNAP3A CCDC32 TMEM126B FAM50B SRRD DNTTIP2 TRNT1 CALM1
DTD1 FAM86C1P MTMR6 NDUFAF8 FZD2 BRK1 TRIM2 KATNA1 THG1L ARL17B DNAJB6 TCF7 CWF19L2 COA5 LOC100506990 PDPR TLR4 SELENOH CENPBD1P DNAJC30 ZSWIM3 CCDC112 USF1 BATF3 METAP2
CLTA RBM34 LOC158960 REEP1 SNX24 ZNF853 DNAJC8 CCL28 CUL1 PANX1 GSTP1 SSB HSBP1 HS2ST1 UBE2W ITGAE TNFAIP8 MNAT1 PPP2CB RABGAP1L WASHC3 LOC100289361 ZBTB3 STK38L MFSD12
LYRM1 NDUFB9 LYRM2 ZNF285 COA3 LZIC ZMPSTE24 TBC1D19 PSME3IP1 DNLZ LARP7 CNOT9 ZFTRAF1 SFT2D2 TXNDC9 COPS8 PSMA7 COMMD8 SLC2A12 SPSB1 ZFP1 TCTA RNF157-AS1 RPA3 LOC100130705
NDUFB2 MYBL1 CHMP3 THAP2 DAD1 ALMS1 DNALI1 ANAPC11 INTS6-AS1 RARS1 RNASE1 PSMD14 FBXO16 CDADC1 TMEM35B TMX4 MOSPD1 SURF2 NEK4 UBE2D4 MTCH2 GJB7 CNN3 UBAC1 SOD1
STEEP1 NEK1 ACY3 TSEN2 SDF2 NUP107 TRAPPC8 TCF12 SEC22C STX7 SNUPN UBE2L3 SOCS4 ZNF32 METTL5 ABCA11P NDUFB6 PAFAH1B2 NDUFA12 FIRRM TTC12 COQ5 ATG5 GBP3 YPEL1
POMT2 BTBD8 ELP3 MFAP3 STOX2 HARBI1 AGBL5 BCL2L12 STXBP4 DBR1 MORF4L1 NOP16 IL7 UROD MICOS10 C3orf38 CCNDBP1 MRFAP1L1 H3-3A EIF4H MDFIC SOAT1 ZFP3 FAABTP NBEA
